# WDR12

Organism: Homo sapiens
Source: Harmonizome dataset LINCS L1000 CMAP CRISPR Knockout Consensus Signatures
Set type: gene perturbation
Association: gene-gene associations by differential expression of gene A following perturbation of gene B
Measurement: gene expression by L1000 assay

WD repeat domain 12. This gene encodes a member of the WD repeat protein family. WD repeats are minimally conserved regions of approximately 40 amino acids typically bracketed by gly-his and trp-asp (GH-WD), which may facilitate formation of heterotrimeric or multiprotein complexes. Members of this family are involved in a variety of cellular processes, including cell cycle progression, signal transduction, apoptosis, and gene regulation. This protein is highly similar to the mouse WD repeat domain 12 protein at the amino acid level. The protein encoded by this gene is a component of a nucleolar protein complex that affects maturation of the large ribosomal subunit.[provided by RefSeq, Dec 2008] (NCBI Entrez Gene Database, 55759)

Increased expression (250):
GLOD4, TM4SF1, GNAS, PITX3, SAT1, CXCL8, ANXA1, PTP4A1, TNFAIP3, LTF, BBOX1, SLC4A4, CHP1, S100A10, RPS27L, MT1X, TIMM22, KRT7, HMOX1, LXN, GPX1, PNMA2, BHLHE41, LCN2, PLK2,
FABP7, PMP2, RGS4, MT1F, SLPI, SERPINB2, ZMAT3, MAFF, NPC2, NRIP3, BIK, PI3, KCNJ16, RELB, PRKCA, REEP5, PUF60, EYA2, CTNND1, CD59, PLAAT4, CHI3L1, CA2, ALDH3B1, FAM171A1,
CAPG, CRYAB, SNHG32, CTSB, PPP1R15A, CDKN1A, KRT5, RPL36, TFPI2, SELL, RGS1, RBM34, SLC16A4, MARCKSL1, FOSL2, GABRP, AOC1, RPL26L1, JMJD6, DIRAS3, H2AC6, LY96, ARHGEF6, GJA1, MT1M,
DDX11, MRPS16, RUBCNL, MLF1, ATF3, LGALS3, DNAJB1, DRC9, MT1G, PLGRKT, MT1H, DEFB1, MUC5AC, VAV3, FGF1, LAMC2, ZBTB10, FOXG1, GPR183, GPR137B, GFAP, PLAAT3, TNFSF13, SEC14L2, AKIRIN1,
CDH2, PLAUR, FTH1, LGALS13, CRIPT, CMPK1, SERPINB1, MAP1LC3B, DOK5, SLC1A1, STEAP1, TNFRSF12A, PEG3, PMAIP1, B3GNT2, FAS, C1QBP, LSM5, FHL2, NOL3, PRSS8, CTSE, SRPX, HTRA1, TMEM9B,
F2RL1, AK5, CEMIP, RCAN1, RARRES1, MT1HL1, FOLR1, CA12, ALOX5AP, GALNT1, VTCN1, IQGAP2, IL6ST, ATP6V0E1, HSPH1, SCPEP1, YRDC, ICAM2, GPRC5A, MRM3, FYB1, SATB2, ARID4A, S100A11, CHPT1,
IFRD1, MYB, GTPBP8, TEX10, TGIF1, KLK5, TRIP6, ISG20, RNASE6, RRAGD, MEN1, MRPL18, YPEL5, ZPR1, CTBS, BAALC, KRT15, LAT2, IRX5, SELPLG, CLTB, TNFSF4, PLK3, PFKP, TAF10,
PHACTR1, GLDC, CHI3L2, GADD45A, AIF1, GALNT3, KLK7, NSA2, UCHL1, CXCL5, ANXA3, TPM4, KLK6, LHFPL2, KRT81, MT2A, CYP24A1, FCGBP, GLIPR1, TOX, NOP10, ARL6IP5, EMC7, RAP1B, IGLL1,
RIN2, FHIT, QSOX1, CD69, RRAGC, GNG5, PSMB8, ATP5F1E, H2BC5, PLEKHB1, CNTN1, MAP7, RGCC, C1orf54, PADI2, MIA, ARF4, ATP5MJ, CKS2, BUD31, PPIF, VAPA, IER5, HSPA2, TDRD7,
KCTD12, CTSZ, CALB1, RPP40, AREG, MT1E, RIOK3, CCDC6, ERCC1, STC2, SELENOT, SAMSN1, OSTF1, PDE8B, MAP4K4, GSPT2, CLDN7, HLA-A, NFKBIA, AMDHD2, PPP2R3C, CGRRF1, ELF3, PRPF18, GLRX

Decreased expression (248):
PTK2 OLFM1 NFATC3 GAPDH PRDX2 TFF3 ADH1B FASN FBLN1 RPS4Y1 CFH CPE IGF1 FGFR3 KIF14 TATDN2 VWF RGS5 CAV1 EEF1A2 ANO10 FABP4 MAGEA3 RRM2 CASP10
KIF20A NMU LPCAT1 TIMELESS CDC25B MECOM AGR2 ASPM ESPL1 MYBL1 NQO2 PRC1 FOXM1 COL4A5 MYO1D USP7 TSPAN13 COL14A1 PBK TOP2A CHRDL1 KANK2 CDC45 PBX1 TMSB15A
CD40 ID1 ACKR3 PLN MMP2 SEMA3C RXRA COL15A1 SLC6A8 LUC7L3 SERPINF1 SPC25 SETD5 PDGFRL RHOBTB3 DEK ACSL1 PLA2G2A AOC3 TMT1A SCGB1D2 DPT HELLS C7 NFE2L3
PTGIS ELN GINS2 ACKR1 FHL1 KIF18B L1CAM NID1 ASPN KIF11 C1R FUT1 ASF1B RAD51AP1 ADGRF5 ARNT2 GTSE1 ORC1 FZD10 HNRNPA3 E2F8 MCM3 ACTG2 MELK TK1
BCAP31 ADCY9 PAFAH1B1 FRZB RCAN2 FBLN2 ESRP2 ATP10D CDCA3 SDF2L1 MFAP4 RACGAP1 GSE1 HCRT TNFSF13B MCM5 LHFPL6 RTN2 P4HB PTCH1 SKP2 RPL10 IDH2 LUM EMC2
FYCO1 IMPA2 FOXF1 HYOU1 SPAG5 PTPN13 ANP32E SEMA3F FLNA COL5A2 CYP26B1 PLK1 RARRES2 TIMP3 DES SIDT2 TENT4A HIC2 NEMP1 ALDH1A2 CENPF CTSK DNAJA3 TCF4 CCL19
PHTF2 ATP2A2 RUSC1 SERPING1 NUCKS1 AMIGO2 AQP1 EGLN3 NPC1 CILP CEACAM5 CCNB2 CDC20 COL4A6 DCN CADM1 SEC14L1 SELENBP1 MAGEA12 CPB1 CYP1B1 EIF2AK2 NUSAP1 CFD TRMT5
FGFR1 IGFBP5 HBB MCM6 CXCL14 NUCB1 SLC39A6 KIF15 GREM1 HMG20B STON1 SUN1 ORC6 FANCI SYT1 NDC80 CLU TACC3 MCM2 SNRPA PTP4A3 CISH SNX1 PCK2 CIT
SMARCC2 RASIP1 HMGB2 IDO1 FANCG CACNA2D2 SLIT2 ANKS1A HSPB8 TROAP PRKD2 ZNF638 SLC29A1 JCHAIN SYNE2 ZNF318 NUAK1 ISYNA1 CEACAM6 NEK2 CPOX KLHDC3 SRGAP3 C4BPA RTL8C
AURKB CENPX EPHA3 ITIH5 NR2F2 CDC42BPB KIF23 MYH11 EXPH5 TNNI2 CD99 COL18A1 CBX1 CROCCP2 SLC2A4RG CDC6 FBXO21 ADIPOQ SOCS1 RAPSN RNASEH2A NKTR PFKM

Link: https://ncbi.nlm.nih.gov/gene/55759
